# Genes Down-Regulated In HD Markers In hESCs GSE34201

Organism: Mus musculus
Source: Enrichr library HDSigDB Mouse 2021
Set type: gene signatures collected for Huntington's disease research
Resource: https://www.hdinhd.org/

Genes (246):
Abhd12b, Adamts8, Adrm1, Agl, Agpat2, Ajap1, Ak2, Ak4, Akap1, Alkal2, Ankle1, Ankrd34b, Arhgdia, Arrb1, Asb7, Asb8, Aspscr1, Atxn7l2, B4galt6, Bcl11b, Bcor, Bmyc, Brwd3, Bub1b, Cabp7,
Calcr, Camkk2, Cbr3, Cbx4, Ccdc137, Ccl26, Ccl28, Cd19, Cd9, Cgas, Chpt1, Chst8, Chst9, Cldn14, Clec4g, Cntn4, Cntn5, Col7a1, Cox7a1, Cxcl5, Dgcr8, Dido1, Dld, Dnmt3a, Dpep3,
Dppa2, Dppa3, Drc4, Dtwd2, Dusp5, Ecel1, Eid2b, Elob, Ephx1, Eras, Ercc8, Etfbkmt, Etnk1, Etv4, Etv5, Etv6, Fam124a, Fam169a, Fam227b, Fgf13, Fgf2, Flvcr1, Foxd1, Foxj1, Fxyd1,
Fxyd5, Fxyd7, Gabbr2, Gabrb3, Galnt9, Galr2, Gcgr, Gcnt2, Gdf3, Glb1l3, Gmppa, Gnpnat1, Golt1b, Gpam, Gse1, Has3, Hk1, Hmgb1, Hnrnpdl, Hpdl, Hspa5, Hspb8, Ice2, Ido1, Ifrd1,
Ikbip, Ing5, Iqgap1, Irx4, Jag2, Kbtbd8, Kcnd2, Kcnh6, Kctd10, L1td1, Laptm4a, Larp4, Lck, Lhb, Lhx3, Lhx4, Lmod3, Lrrfip1, Lrrtm1, Ly6e, Mall, Map2k3, Med25, Mest, Mib2,
Mmp10, Mmp3, Mn1, Mrpl19, Mrpl38, Mrpl57, Msh2, Mtdh, Myo19, Nab2, Nanog, Nap1l1, Nectin1, Nfatc1, Nkx6-2, Nlrp12, Nlrp2, Nop2, Nptx1, Nup50, Nus1, Orm1, Osbpl8, P2rx2, P4ha1,
Paics, Pak2, Pbp2, Pcdha3, Pcsk9, Phb2, Piwil2, Pkib, Plekha2, Plpp2, Ppargc1b, Ppia, Prdm14, Prkar1b, Prkca, Psrc1, Pygl, Rab15, Rab34, Rasgrp2, Rbm46, Rbm47, Rbpj, Resf1, Rflnb,
Rfx1, Rhob, Rnf212, Rorb, Rpsa, Rragb, Sars2, Sbds, Scarf2, Scgb3a2, Sec11c, Septin5, Sgsh, Slc10a4, Slc22a23, Slc26a6, Slc35d3, Slc38a2, Slc39a8, Slco4c1, Snora64, Socs1, Socs2, Sox18, Sox4,
Sox8, Spry4, Sptssb, Sry, Sstr2, Susd2, Syngr1, Syngr3, Sypl2, Tbc1d23, Tbx1, Tead4, Terf1, Tex14, Thap1, Thbs2, Thy1, Tmem201, Tmem263, Tnfrsf8, Tpm4, Triobp, Tspan13, Tuba4a, Ubb,
Ubc, Uckl1, Usp44, Usp48, Usp9x, Usp9y, Utf1, Vash2, Vsnl1, Wdr11, Wdr72, Wif1, Wsb2, Xab2, Xpnpep3, Zbtb44, Zbtb8os, Zdhhc22, Zfp42, Zfx, Zscan2

Study: GSE34201
